Organism: Homo sapiens
Source: Harmonizome dataset NIBR DRUG-seq U2OS MoA Box Gene Expression Profiles
Set type: drug perturbation
Association: gene-drug perturbation associations by differential expression of gene following drug perturbation
Measurement: gene expression by RNA-seq

Increased expression (2):
BUD31, PPDPF

Gene set: BF-63-DQ96_0.1uM
Dose=0.1uM, Thrombopoietin Receptor (TpoR) Agonists;Signal Transduction Modulators targeting MPL (Novartis)
